# BRD-K50168500_canertinib_HME1_3_h_0.04_um

Organism: Homo sapiens
Source: Harmonizome dataset LINCS L1000 CMAP Signatures of Differentially Expressed Genes for Small Molecules
Set type: small molecule perturbation
Association: gene-small molecule associations by differential expression of gene following small molecule perturbation
Measurement: gene expression by L1000 assay

Increased expression (18):
1060P11.3, DLK1, FBLN1, HOXA5, ID1, ID2, ID3, LEF1, NUPR1, PDCD4, PDGFC, PLIN2, PLS3, PSIP1, SERPINA1, SLC25A14, TSC22D3, XIST

Decreased expression (57):
CD55 CCND1 RAC2 PHLDA1 SERPINB2 AKAP12 NRIP1 CD44 CHIC2 HMGA2 LGR5 IL6 LIF PTGS2 PHLDA2 LPXN ETS1 DICER1 GPRC5A ICAM1 TNFAIP6 MAP7 CBLB IL1B PAN2
DUSP6 CDV3 MCL1 MYC IER3 S100A12 HLA-DPA1 PLAT FOSL1 CXCL1 SPRY4 SATB2 FZD5 OLFM4 SOX9 CXCL8 CXCL3 STC1 CCL20 CXCL2 STX1A MAFF PRKCD CDK6 PLS1
DUSP4 TFF1 ADO ENC1 TRIB2 S100A8 SNAP25
